Organism: Homo sapiens
Source: Enrichr library RNAseq Automatic GEO Signatures Human
Set type: genes differentially expressed between conditions of a GEO RNA-seq study

Up-regulated or higher (250):
AARS1, ABCA3, ABCC3, ABHD4, ABLIM3, ABTB1, AC240274.1, ACYP2, ADAMTS10, ADGRF1, ADGRG1, ADM2, AGPAT3, AGPAT4, AHNAK2, AHRR, AKNA, ALS2CL, ANGPTL4, ANKRD10, ANKRD11, ANKRD19P, APOL6, ARHGEF2, ARMH1,
ARSD, ATP9A, ATXN1, B3GALT5, BACE1, BBC3, BCL2L2, BCL6, BEX2, BICD1, BMERB1, BSDC1, BTC, BTG1, C1QTNF1, C22orf23, CAMK2N1, CBX4, CCPG1, CDCP1, CEBPG, CFAP70, CHD2, CHMP1B, CHRNB1,
CLIP4, CLN8, COL11A2, COL13A1, COL4A3, CREBRF, CTDSP2, CTNNA3, CUX1, CYP2R1, DAP, DDIT3, DMGDH, DNAJB9, DOCK3, DUSP4, DUSP6, DYSF, EEIG1, ERAP1, ERN1, ETV5, FADS3, FAM110C, FAM43A,
FBXL17, FGF19, FHL2, FLYWCH1, FOXC1, FOXD1, FTH1, FUCA1, FYN, GABARAPL1, GADD45A, GDF15, GFPT1, GJB2, GRAMD1B, GRB10, GTF2IRD2B, GTPBP2, H2AC6, H2BC5, HBP1, HDAC4, HERPUD1, HEY1, HLCS,
HRK, IDUA, IL20RB, INKA2, IQCN, ITGA3, ITPRIPL2, JARID2, JMY, JUN, KCTD15, KDM4A, KDM5B, KDM6B, KHNYN, KLF9, KLHDC7B, KLHL24, KRT80, LAMA3, LAMB3, LAMP3, LARP6, LPP, LRP10,
LURAP1L, MAML3, MAP1B, MAP1LC3B, MARF1, MEAK7, MIA2, MICAL2, MIMS2, MKNK2, MLPH, MOCOS, MR1, MT1X, MXD1, MXD4, MYO15B, MYO1D, NBR2, NCOA7, NDRG1, NEU4, NFE2L1, NIBAN1, NIPAL3,
NIT1, NPR2, NRP1, NWD1, OR2A9P, PABPC1L, PARP6, PBXIP1, PCK2, PDGFB, PGPEP1, PLAU, PLEC, PLEKHG1, PMEPA1, PNRC1, PPP1R15A, PRPH, PSAP, PTPDC1, PTPRM, PTTG1IP, RBCK1, RBL2, RBMS2,
REEP3, RHBDD1, RUNX1, RXRB, SAMD12, SDC4, SEL1L, SEPHS2, SERINC3, SERINC5, SESN2, SGPL1, SH3BP4, SH3KBP1, SLC1A4, SLC22A15, SLC25A37, SLC2A1, SLC35E2B, SLC6A9, SLFN5, SMAD3, SMIM14, SMURF2, SNHG32,
SQSTM1, SSH1, STC2, STK40, STX16-NPEPL1, SYNE3, TACC2, TCEA2, TCP11L2, TFE3, TGIF1, TIPARP, TK2, TLCD2, TMEM59, TNFRSF10B, TNFRSF10C, TNFRSF1A, TNXB, TP53INP1, TRIB3, TRIM2, TRIM44, TRIM56, TRIM73,
TRIM8, TSC22D1, UNC5B, UPP1, VEGFA, VGLL4, WBP1, WDR45, XYLT1, YIPF3, YPEL2, YPEL5, ZBTB4, ZDHHC11, ZER1, ZFTRAF1, ZFYVE28, ZHX2, ZNF251, ZNF276, ZNF362, ZNF469, ZNF623, ZNF783, ZNF862

Down-regulated or lower (250):
ILF2, KIFC1, ARHGAP11A, FDFT1, EIF3E, HMGCS1, PPP2R1B, FKBP5, ALDH1B1, TCOF1, CORO1C, HSPD1, IDI1, DEPDC1B, CS, NCAPG, GCSH, TICRR, SPAG5, E2F2, ANLN, PWP2, LRR1, TPX2, RBM12,
CDC123, STIP1, PSPC1, CENPW, C1QBP, HSP90AB1, SCD, ARHGEF39, TACC3, HSPE1, BDNF, PLK1, HNRNPA3, PRDX3, PLK4, PRC1, POLE2, BZW2, CENPN, LDLR, MICA, NMU, RP3-461F17.3, HSD17B7, ACAT2,
SCARB1, DDN, STIL, TUBB, BUB1, PFKM, PA2G4, CENPV, PPIH, CDC25A, MCM10, CEP55, XRCC6, EFTUD2, HMGB1, CCNF, PAICS, TPTEP1, CYB5B, CYP51A1, SHCBP1, TRIP13, ACTG1, PIMREG, CCT5,
SFXN1, POP1, SPC25, INTS8, RP11-134E15.2, PRR11, GMNN, PSRC1, HNRNPAB, NUF2, TCP1, EED, SKA3, ATP5F1A, RNF26, CDCA8, ARHGAP19, TYMS, LDHB, SKP2, TMPO, CCT4, SFPQ, HAT1, PWP1,
NUP43, HMGB2, FASN, NUP107, SRSF7, EBP, UCK2, GEMIN4, CCNB1, PRIM2, ST13, KNSTRN, SACK1D, PPIF, MVK, KIF2C, PGAM1, BLMH, CCT2, MTFR2, MELK, LIPG, POLA1, DKK1, EIF5A,
H2AZ1, FABP5P7, LDHA, FKBP4, INSIG1, PUM3, DDX1, CDC20, SRSF3, MCM7, DDX39A, RBMX, DHCR7, MRTO4, AURKA, MSMO1, DBF4, TPI1, MYBL2, NCAPD3, GINS2, EIF3B, NDUFA9, GCSHP5, BMS1,
NSDHL, HAUS7, CDCA2, CCT7, TMEM97, PARPBP, CCNA2, PPIA, CHAF1A, WDR77, SNRPA, DHCR24, POLR1E, NPM1, EBNA1BP2, DSCC1, BIRC5, NCAPG2, ERCC6L, HPRT1, CUTC, RRM2, KIF20A, DLGAP5, C12orf75,
CAMK1, CKS2, YBX1, PRKACB, XPO1, HASPIN, NCAPH, AHSA1, HSPH1, FDPS, MTARC1, SMC4, CIP2A, HSPA4, CCT8, GINS1, KIF23, HELLS, PTTG1, KPNA2, HMGCR, CCNB2, ZWINT, CACYBP, IMPDH2,
MAD2L1, VDAC1, SLC25A3, CSE1L, KIF11, MAPRE1, EGR1, NUP155, HNRNPA1, GPSM2, ACLY, ORC1, RRM1, PFAS, SSRP1, HNRNPD, KDM1A, EXO1, PLA2G4A, HNRNPA2B1, MICB, FABP5, TTK, AURKB, NCAPD2,
SAAL1, PBK, STARD4, HNRNPL, MCM4, RAN, ALYREF, TSR1, GLO1, MCM6, TUBGCP4, HMMR, CDCA5, FH, SORD2P, SMS, SGO2, BUB1B, HSP90AA1, ITPRID2, MCM2, SQLE, EIF4A1, NUP93, GLUL

Gene list: Adaptation Glutamine Starvation Slc1A3 GSE116087 1
Study: GSE116087
